Organism: Homo sapiens
Source: Harmonizome dataset Tahoe Therapeutics Tahoe 100M Perturbation Atlas
Set type: drug perturbation
Association: gene-drug perturbation associations by differential expression of gene following drug perturbation
Measurement: gene expression by RNA-seq

Increased expression (100):
- MYO1E (myosin IE)
- LMO7 (LIM domain 7)
- CEMIP (cell migration inducing hyaluronidase 1)
- ITGA2 (integrin subunit alpha 2)
- KYNU (kynureninase)
- IGF1R (insulin like growth factor 1 receptor)
- SEMA3C (semaphorin 3C)
- ATP2C2 (ATPase secretory pathway Ca2+ transporting 2)
- ESYT2 (extended synaptotagmin 2)
- DCBLD2 (discoidin, CUB and LCCL domain containing 2)
- SLC12A6 (solute carrier family 12 member 6)
- STRN3 (striatin 3)
- PHLDB2 (pleckstrin homology like domain family B member 2)
- SLC7A2 (solute carrier family 7 member 2)
- MAST4 (microtubule associated serine/threonine kinase family member 4)
- MAML3 (mastermind like transcriptional coactivator 3)
- USP9X (ubiquitin specific peptidase 9 X-linked)
- BRIP1 (BRCA1 interacting DNA helicase 1)
- MGAT5 (alpha-1,6-mannosylglycoprotein 6-beta-N-acetylglucosaminyltransferase)
- SCD (stearoyl-CoA desaturase)
- ST14 (ST14 transmembrane serine protease matriptase)
- BTBD9 (BTB domain containing 9)
- CA12 (carbonic anhydrase 12)
- RNF149 (ring finger protein 149)
- BACE2 (beta-secretase 2)
- ARHGAP21 (Rho GTPase activating protein 21)
- SERTAD2 (SERTA domain containing 2)
- ZRANB2 (zinc finger RANBP2-type containing 2)
- SERPINB1 (serpin family B member 1)
- MMAB (metabolism of cobalamin associated B)
- DPYD (dihydropyrimidine dehydrogenase)
- PLAUR (plasminogen activator, urokinase receptor)
- DDX60 (DExD/H-box helicase 60)
- NT5C2 (5'-nucleotidase, cytosolic II)
- GCLC (glutamate-cysteine ligase catalytic subunit)
- ELOF1 (elongation factor 1)
- PIAS1 (protein inhibitor of activated STAT 1)
- VCL (vinculin)
- STEAP4 (STEAP4 metalloreductase)
- SIK3 (SIK family kinase 3)
- MYO6 (myosin VI)
- PRKCA (protein kinase C alpha)
- GPRC5A (G protein-coupled receptor class C group 5 member A)
- RNF213 (ring finger protein 213)
- BNIP3L (BCL2 interacting protein 3 like)
- GFPT1 (glutamine--fructose-6-phosphate transaminase 1)
- IRS2 (insulin receptor substrate 2)
- OGA (O-GlcNAcase)
- B4GALT5 (beta-1,4-galactosyltransferase 5)
- CSNK1A1 (casein kinase 1 alpha 1)
- TXNRD1 (thioredoxin reductase 1)
- NPAS2 (neuronal PAS domain protein 2)
- ACTN4 (actinin alpha 4)
- SEMA4B (semaphorin 4B)
- SRSF4 (serine and arginine rich splicing factor 4)
- SVIL (supervillin)
- ASH1L (ASH1 like histone lysine methyltransferase)
- SOS1 (SOS Ras/Rac guanine nucleotide exchange factor 1)
- RAPGEF2 (Rap guanine nucleotide exchange factor 2)
- AKAP13 (A-kinase anchoring protein 13)
- EFNA5 (ephrin A5)
- PDE4D (phosphodiesterase 4D)
- ERRFI1 (ERBB receptor feedback inhibitor 1)
- IFIT3 (interferon induced protein with tetratricopeptide repeats 3)
- MACC1 (MET transcriptional regulator MACC1)
- SON (SON DNA and RNA binding protein)
- RAD51B (RAD51 paralog B)
- UBE2H (ubiquitin conjugating enzyme E2 H)
- ANKRD17 (ankyrin repeat domain 17)
- KMT2C (lysine methyltransferase 2C)
- GRAMD1B (GRAM domain containing 1B)
- ASPH (aspartate beta-hydroxylase)
- MAML2 (mastermind like transcriptional coactivator 2)
- LGALS3 (galectin 3)
- SDC4 (syndecan 4)
- WWTR1 (WW domain containing transcription regulator 1)
- PDIA5 (protein disulfide isomerase family A member 5)
- N4BP2L2 (NEDD4 binding protein 2 like 2)
- LIMS1 (LIM zinc finger domain containing 1)
- GRB10 (growth factor receptor bound protein 10)
- ATP1B1 (ATPase Na+/K+ transporting subunit beta 1)
- RBPJ (recombination signal binding protein for immunoglobulin kappa J region)
- COL6A3 (collagen type VI alpha 3 chain)
- NFAT5 (nuclear factor of activated T cells 5)
- MED13L (mediator complex subunit 13L)
- PAN3 (poly(A) specific ribonuclease subunit PAN3)
- TXNIP (thioredoxin interacting protein)
- SRGAP1 (SLIT-ROBO Rho GTPase activating protein 1)
- MYO5B (myosin VB)
- SERPINE2 (serpin family E member 2)
- P4HA1 (prolyl 4-hydroxylase subunit alpha 1)
- DOCK4 (dedicator of cytokinesis 4)
- ARHGAP26 (Rho GTPase activating protein 26)
- HOMER1 (homer scaffold protein 1)
- EGFR (epidermal growth factor receptor)
- EZR (ezrin)
- SPIDR (scaffold protein involved in DNA repair)
- ADGRB3 (adhesion G protein-coupled receptor B3)
- MAP3K20 (mitogen-activated protein kinase kinase kinase 20)
- AOPEP (aminopeptidase O (putative))

Decreased expression (100):
- HSP90AA1 (heat shock protein 90 alpha family class A member 1)
- FN1 (fibronectin 1)
- AKAP12 (A-kinase anchoring protein 12)
- HSP90B1 (heat shock protein 90 beta family member 1)
- IFIH1 (interferon induced with helicase C domain 1)
- SPAG9 (sperm associated antigen 9)
- HSPA5 (heat shock protein family A (Hsp70) member 5)
- RPL26 (ribosomal protein L26)
- VIM (vimentin)
- PICALM (phosphatidylinositol binding clathrin assembly protein)
- HSP90AB1 (heat shock protein 90 alpha family class B member 1)
- HSPH1 (heat shock protein family H (Hsp110) member 1)
- ZNF292 (zinc finger protein 292)
- PAPOLA (poly(A) polymerase alpha)
- CD55 (CD55 molecule (Cromer blood group))
- NPTN (neuroplastin)
- CHORDC1 (cysteine and histidine rich domain containing 1)
- RAB7A (RAB7A, member RAS oncogene family)
- RPL35A (ribosomal protein L35a)
- MUC16 (mucin 16, cell surface associated)
- EIF3A (eukaryotic translation initiation factor 3 subunit A)
- TRIO (trio Rho guanine nucleotide exchange factor)
- P4HB (prolyl 4-hydroxylase subunit beta)
- ABHD17C (abhydrolase domain containing 17C, depalmitoylase)
- XPR1 (xenotropic and polytropic retrovirus receptor 1)
- ATOSA (atos homolog A)
- FAM13A (family with sequence similarity 13 member A)
- RNF145 (ring finger protein 145)
- MYO10 (myosin X)
- GAPDH (glyceraldehyde-3-phosphate dehydrogenase)
- LDHA (lactate dehydrogenase A)
- TANC1 (tetratricopeptide repeat, ankyrin repeat and coiled-coil containing 1)
- B3GALNT2 (beta-1,3-N-acetylgalactosaminyltransferase 2)
- S100A6 (S100 calcium binding protein A6)
- DNAJA1 (DnaJ heat shock protein family (Hsp40) member A1)
- SFTPA2 (surfactant protein A2)
- RPS25 (ribosomal protein S25)
- STAT6 (signal transducer and activator of transcription 6)
- RPS16 (ribosomal protein S16)
- RPLP0 (ribosomal protein lateral stalk subunit P0)
- MAP1B (microtubule associated protein 1B)
- MRTFA (myocardin related transcription factor A)
- RPS12 (ribosomal protein S12)
- LPP (LIM domain containing preferred translocation partner in lipoma)
- RPL12 (ribosomal protein L12)
- MEF2A (myocyte enhancer factor 2A)
- ATF6 (activating transcription factor 6)
- RHOA (ras homolog family member A)
- IFRD1 (interferon related developmental regulator 1)
- CEACAM6 (CEA cell adhesion molecule 6)
- GOLGA4 (golgin A4)
- SLC38A1 (solute carrier family 38 member 1)
- RACK1 (receptor for activated C kinase 1)
- RAB6A (RAB6A, member RAS oncogene family)
- RPS6KA3 (ribosomal protein S6 kinase A3)
- TSC22D2 (TSC22 domain family member 2)
- FLNB (filamin B)
- CEACAM5 (CEA cell adhesion molecule 5)
- TMSB10 (thymosin beta 10)
- RPL9 (ribosomal protein L9)
- SOX4 (SRY-box transcription factor 4)
- HERC4 (HECT and RLD domain containing E3 ubiquitin protein ligase 4)
- PLOD2 (procollagen-lysine,2-oxoglutarate 5-dioxygenase 2)
- MON2 (MON2 regulator of endosome-to-Golgi trafficking)
- PRRC2C (proline rich coiled-coil 2C)
- FAT1 (FAT atypical cadherin 1)
- LUC7L3 (LUC7 like 3 pre-mRNA splicing factor)
- OXSR1 (oxidative stress responsive kinase 1)
- APBB2 (amyloid beta precursor protein binding family B member 2)
- GPBP1 (GC-rich promoter binding protein 1)
- ELL2 (elongation factor for RNA polymerase II 2)
- TAF1D (TATA-box binding protein associated factor, RNA polymerase I subunit D)
- IER3 (immediate early response 3)
- ROCK2 (Rho associated coiled-coil containing protein kinase 2)
- NALF1 (NALCN channel auxiliary factor 1)
- STK17A (serine/threonine kinase 17a)
- SERPINE1 (serpin family E member 1)
- MEIS2 (Meis homeobox 2)
- CDYL (chromodomain Y like)
- KDM2A (lysine demethylase 2A)
- RAB11FIP1 (RAB11 family interacting protein 1)
- RPLP1 (ribosomal protein lateral stalk subunit P1)
- ENO1 (enolase 1)
- CAMTA1 (calmodulin binding transcription activator 1)
- OSBPL8 (oxysterol binding protein like 8)
- ITPR1 (inositol 1,4,5-trisphosphate receptor type 1)
- RPL5 (ribosomal protein L5)
- HECTD1 (HECT domain E3 ubiquitin protein ligase 1)
- KPNB1 (karyopherin subunit beta 1)
- KLF6 (KLF transcription factor 6)
- PJA2 (praja ring finger ubiquitin ligase 2)
- MDM2 (MDM2 proto-oncogene)
- PTMA (prothymosin alpha)
- RPS24 (ribosomal protein S24)
- TAS2R14 (taste 2 receptor member 14)
- POTEF (POTE ankyrin domain family member F)
- UGCG (UDP-glucose ceramide glucosyltransferase)
- RPS6 (ribosomal protein S6)
- ABI1 (abl interactor 1)
- MATR3 (matrin 3)

Set: Lenalidomide (hemihydrate)_NCI-H2122
Lenalidomide (hemihydrate) perturbation in NCI-H2122 cell line (Tahoe Therapeutics)
